Organism: Homo sapiens
Source: Harmonizome dataset Tahoe Therapeutics Tahoe 100M Perturbation Atlas
Set type: drug perturbation
Association: gene-drug perturbation associations by differential expression of gene following drug perturbation
Measurement: gene expression by RNA-seq

Increased expression (100):
ITPR1, SDK1, AGAP1, MAGI2, ABTB2, FAM20C, CDH13, CAMK1D, GRB10, NAV2, HIVEP2, INTS6, KCNMA1, ADAMTS14, MAML3, MTSS1, GBE1, HMGA2, GALNT18, SEPTIN9, APBB2, RABGEF1, AADAC, MACF1, PRELID2,
TGFB1, PDLIM5, EXT1, ATXN1, NRG1, EFNA5, MEF2A, ZSWIM6, CDK14, LRMDA, PLOD2, ASPH, NPAS2, NLK, RARB, DTNA, COL7A1, DIP2C, GREB1L, RAI14, TRIO, ZNF638, PRKCA, LHFPL2, ASCC3,
IFI44L, CTBP2, MAP4K4, LOXL2, PTK2, EFCAB13, WLS, RCOR1, PTPRB, FBN1, CUX1, GLCCI1, SLC4A7, MSRB3, NHSL1, DHRS3, FN1, PMEPA1, PFKFB4, HDAC4, UBE2E2, MECOM, ZFYVE28, RASAL2, DLG1,
RIMS2, PYGL, SYT1, SLIT2, GLS2, OXR1, IGF1R, TRIOBP, ITGB3, HNRNPA2B1, JARID2, PRH1, NAV1, CACNA2D3, NCOR2, PEAK1, NEBL, GYS1, HDAC9, GPRC5A, ARFGEF3, LRBA, ANKRD36, DENND1A, ZMIZ1

Decreased expression (100):
NAMPT, CD44, GAPDH, OSMR, HIF1A, HSP90B1, FNDC3B, CD55, RBM39, ELL2, GOLGA4, CXCL8, PTGS2, HSPA5, NCOA7, VIM, NPC1, CSGALNACT1, RAB27B, KYNU, PDE4D, LMAN1, ZEB2, COXFA4L3, TFPI,
HSP90AB1, BASP1, MT2A, RICTOR, ITGB1, TMSB10, EIF1, COL12A1, SERPINE1, ZMYND8, KDM2A, SYAP1, SOD2, SLC38A1, ATP13A3, PRRC2C, KDM3A, LOX, SBF2, RNF24, CTNND1, PID1, DPYSL3, SPRED2, HAS2,
PJA2, CANX, OGA, KLF6, IER3, AKAP9, TNNC1, PABPC1, YBX3, CNOT2, ETV6, SPAG9, MAP3K5, ANKRD28, RNF149, CDK17, RB1CC1, MAP3K2, EGR1, HEG1, TAF1D, CDH2, PRKCSH, DAAM1, MON2,
ZNF292, EREG, CDCP1, MORF4L2, NF1, GCC2, UGCG, CXCL5, MIS18BP1, RBM25, YME1L1, IL1R1, KMT2C, KLF7, DOCK4, KIF5B, HSPD1, ACTR2, RPLP1, DNAJC1, MINDY2, GALNT2, PIK3C2A, ZFP91, NPEPPS

Gene list: Retinoic acid_NCI-H1792
Retinoic acid perturbation in NCI-H1792 cell line (Tahoe Therapeutics)
